Organism: Homo sapiens
Source: Enrichr library LINCS L1000 Chem Pert
Set type: genes differentially expressed after treatment with a drug or compound
Resource: https://clue.io/

Up-regulated or higher (84):
- SIK1 (salt inducible kinase 1)
- GSN (gelsolin)
- F13A1 (coagulation factor XIII A chain)
- ACADVL (acyl-CoA dehydrogenase very long chain)
- H2BC12L (H2B clustered histone 12 like)
- WIPI1 (WD repeat domain, phosphoinositide interacting 1)
- TRIM22 (tripartite motif containing 22)
- FEZ1 (fasciculation and elongation protein zeta 1)
- LGALS3BP (galectin 3 binding protein)
- ITGAM (integrin subunit alpha M)
- GM2A (ganglioside GM2 activator)
- ST3GAL5 (ST3 beta-galactoside alpha-2,3-sialyltransferase 5)
- CYP4B1 (cytochrome P450 family 4 subfamily B member 1)
- LYPD3 (LY6/PLAUR domain containing 3)
- TBX3 (T-box transcription factor 3)
- DDB2 (damage specific DNA binding protein 2)
- SPINT1 (serine peptidase inhibitor, Kunitz type 1)
- FABP4 (fatty acid binding protein 4)
- TMEM45A (transmembrane protein 45A)
- IFI27 (interferon alpha inducible protein 27)
- ECM1 (extracellular matrix protein 1)
- EGR2 (early growth response 2)
- H1-2 (H1.2 linker histone, cluster member)
- OPTN (optineurin)
- WDR45 (WD repeat domain 45)
- NCF2 (neutrophil cytosolic factor 2)
- KRT6A (keratin 6A)
- RBKS (ribokinase)
- ISG15 (ISG15 ubiquitin like modifier)
- MLLT11 (MLLT11 transcription factor 7 cofactor)
- ZMAT3 (zinc finger matrin-type 3)
- CD55 (CD55 molecule (Cromer blood group))
- SEL1L3 (SEL1L family member 3)
- RABAC1 (Rab acceptor 1)
- DKK3 (dickkopf Wnt signaling pathway inhibitor 3)
- PRAF2 (PRA1 domain family member 2)
- H2BC5 (H2B clustered histone 5)
- COLEC12 (collectin subfamily member 12)
- RABGAP1L (RAB GTPase activating protein 1 like)
- PINK1 (PTEN induced kinase 1)
- ARMCX2 (armadillo repeat containing X-linked 2)
- MXRA5 (matrix remodeling associated 5)
- UROD (uroporphyrinogen decarboxylase)
- SESN1 (sestrin 1)
- MAF (MAF bZIP transcription factor)
- FAS (Fas cell surface death receptor)
- TPP1 (tripeptidyl peptidase 1)
- ADIRF (adipogenesis regulatory factor)
- PTN (pleiotrophin)
- COL4A5 (collagen type IV alpha 5 chain)
- GDF15 (growth differentiation factor 15)
- RASSF2 (Ras association domain family member 2)
- MVP (major vault protein)
- SPATA20 (spermatogenesis associated 20)
- CDKN1A (cyclin dependent kinase inhibitor 1A)
- ITFG1 (integrin alpha FG-GAP repeat containing 1)
- TP53I3 (tumor protein p53 inducible protein 3)
- ACSF2 (acyl-CoA synthetase family member 2)
- ORAI3 (ORAI calcium release-activated calcium modulator 3)
- ABCG1 (ATP binding cassette subfamily G member 1)
- TTC39A (tetratricopeptide repeat domain 39A)
- IL1B (interleukin 1 beta)
- DNAJB2 (DnaJ heat shock protein family (Hsp40) member B2)
- SLC1A1 (solute carrier family 1 member 1)
- HOPX (HOP homeobox)
- H2BC12 (H2B clustered histone 12)
- C1orf116 (chromosome 1 open reading frame 116)
- YPEL5 (yippee like 5)
- ITGB4 (integrin subunit beta 4)
- SEMA3C (semaphorin 3C)
- ACKR3 (atypical chemokine receptor 3)
- H2AC6 (H2A clustered histone 6)
- GJA1 (gap junction protein alpha 1)
- TAP1 (transporter 1, ATP binding cassette subfamily B member)
- XIST (X inactive specific transcript)
- ABCC3 (ATP binding cassette subfamily C member 3)
- IGFBP3 (insulin like growth factor binding protein 3)
- RGCC (regulator of cell cycle)
- BASP1 (brain abundant membrane attached signal protein 1)
- BTG2 (BTG anti-proliferation factor 2)
- ADGRG1 (adhesion G protein-coupled receptor G1)
- FDXR (ferredoxin reductase)
- PIK3C2B (phosphatidylinositol-4-phosphate 3-kinase catalytic subunit type 2 beta)
- CXCL10 (C-X-C motif chemokine ligand 10)

Down-regulated or lower (154):
H2AZ2, PCLAF, CCNE2, TK1, MKI67, RAD51, CENPF, GAL, PARP2, CCNB2, KIF14, EXO1, TMPO, PMP22, KIF18A, KIF15, CKS2, TOP2A, SPC25, DBF4, MYBL2, UBE2C, PTGES3, RRM2, PSAT1,
RNASEH2A, EXOSC8, PBK, NCAPH, H4C3, RFC4, NFIB, MCAM, RFC5, U2AF1, ASPM, CSE1L, HJURP, CEP55, IGFBP2, SKP2, GINS1, CXCL1, STMN1, EZH2, GINS2, MELK, KIF18B, TMEM97, KIF4A,
SRSF6, NDC80, MCM3, SMC4, SHCBP1, GTSE1, NCAPD3, DEK, NEIL3, UBE2S, KIF23, BUB1, SPP1, CENPM, TRMT5, LMNB2, CKS1B, BORA, FOSL1, ASF1B, EXOSC2, CDCA3, KIF11, RFC2, CDC20,
FEN1, ANP32B, DEPDC1, ELANE, PSPH, SNAP25, CDC6, PIMREG, LSM5, CDKN3, MGP, DTL, LBR, DHFR, BIRC5, ATAD2, MAD2L1, PRIM1, SNRPF, POLE2, SUV39H1, MCM4, MYBL1, ACSL1, ASRGL1,
HMMR, CDCA8, TROAP, HMGB2, CDK1, PTTG1, H2AZ1, RACGAP1, YKT6, PRC1, RFC3, CENPN, PLK1, CENPA, EIF4EBP1, AURKA, ANP32E, CENPU, RPIA, HMGB1, PHGDH, SKA1, TPX2, ECT2, MCM7,
CCNB1, EPCAM, MCM5, MCM10, FOXM1, NCAPG2, TRIP13, CCNF, LMNB1, SPAG5, FBXO5, DLGAP5, CDCA4, NUSAP1, PDLIM3, CCNA2, OIP5, AURKB, DNM1L, NEK2, KIF20A, NCAPG, CDC25A, HMGN2, TACC3,
CDC45, RAD9A, APOBEC3B, TTK

Gene set: LJP006 MCF10A 24H-mitoxantrone-0.37
